Gene list: AADAT
Species: Homo sapiens
Database: Harmonizome dataset LINCS L1000 CMAP CRISPR Knockout Consensus Signatures
Description: aminoadipate aminotransferase (NCBI Entrez Gene Database, 51166)
Link: https://ncbi.nlm.nih.gov/gene/51166
Set type: gene perturbation
Association: gene-gene associations by differential expression of gene A following perturbation of gene B
Measurement: gene expression by L1000 assay

Increased expression (248):
KRT5 PRR7 KRT6A KRT19 SNAP25 BEX1 KCNJ16 KRT14 KRT15 POSTN CSTA LTF TFPI2 SCGB2A2 SERPINB2 CD9 KRT6B TSPYL5 SFN NTRK2 S100A8 TACSTD2 KRT7 S100A7 GABRP
TGFA H1-2 SPRR3 KRT17 F12 MMP9 RND3 KRT13 CDH1 NTS KRT23 SMURF2 RGS4 BTF3P11 LYN EIF5A YBX3 MS4A1 FGF13 PKP1 PDE8B WIF1 ISG20 TRIM29 HMGA1
SPRR1B TP63 H2AC6 LXN CMAHP P2RX5 MCOLN1 S100P SDC4 KYNU IKBKE ALCAM PPBP S100A9 CD59 SCGB1D2 SAT1 SCGB1A1 NIBAN1 CRABP1 TPD52L1 PGAP3 CTBP2 DKK1 GALNT14
JAG1 CXCL5 NRGN FOXC1 GABRA5 ROBO1 RAD23B SERPINA1 DGKZ TRIP6 PDZK1IP1 DNAJB9 BDNF CHP1 CD1E SLCO4C1 AQP3 TCL1A PRKAR2B PPP1R1A MEF2C TERT SORBS2 ZBTB16 DEFA4
CXCL1 CCK MMP7 RARRES1 SNHG32 LYPD3 BCL11A CLDN10 BASP1 HDAC9 NSDHL SLC1A1 YPEL5 TUBB2A DDIT3 GRB7 BMP7 CEP15 LRP2 CR2 LGALS3 MAX H2BC12 SNCA RRAGD
PI3 MGAM CD44 H2BC5 DSG3 NEFM EIF2S3 CDH3 PARP8 MT1X BAMBI KRT16 GADD45A SPRR2B OGFRL1 CCDC91 UGP2 PITX3 KDSR DPYS PITPNC1 CALML3 FXYD3 OSTF1 CD83
DHDDS PTHLH SCN3B ADD3 PDE4B HERPUD1 TGIF1 SWAP70 NDRG2 STOM SLC5A6 AZU1 BCL2A1 INHBA ADI1 TMEM243 PRNP MFSD1 UCHL1 SV2B PERP ANXA4 SALL1 DMTF1 PDIA3
HCRT TXNDC9 PTP4A1 NOL8 H2AC8 VGF IL7R SSR3 DAXX PCLO G6PD DIO1 RCAN1 GLYAT SLC38A2 AK5 CDCA4 MS4A3 CHAC1 CHIT1 NUTF2 OAT GNG11 GAD1 OFD1
MSMO1 BPI PIP AK4 SRPK1 MYT1L MICA CD1B PLK2 MNAT1 NUDT3 FHL1 NPY1R CCNA1 ITGA8 PDZK1 VSNL1 CSRP2 FXYD2 LGI1 ACAA1 PIK3IP1 CRYM PDK4 HTATIP2
ADM SPINT2 ODC1 CEACAM8 CAMP CD58 BBOX1 ALB CALML5 C6orf62 GSAP HOXC10 CACNA1A IDO1 PARM1 CXCL2 ACP1 AFP WEE1 HNRNPL WFDC2 ADCY1 ELF5

Decreased expression (248):
PLA2G2A, IFI44L, SPON1, FCGBP, CASP10, TNS3, NID1, HEPH, SCNN1A, MYO1D, RNASE1, TIMP3, MX1, CD93, TOX3, TSPAN8, ISG15, IFIT1, PDGFD, IGFBP2, VPS72, GSTA4, PDGFRA, IFI44, STON1,
CXCL10, GUSBP3, BST2, AKR1B10, ABCG1, COL11A1, MX2, HERC5, OLFML2B, CANT1, F13A1, ANGPTL2, GATA2, MYLK, GOLM1, DCN, ENOPH1, MAGEA3, CHKB, MTUS1, OAS3, NXN, KLK11, MMP2, SORL1,
F2R, LEF1, LGALS4, AGR2, IMPA2, GPX2, CLCA1, LAMB1, PEG10, C1R, SLC12A2, PLK1, EPHB2, NAT1, DPYSL3, REG3A, HPGD, CH25H, PTCH1, LAPTM4B, ACKR3, SFRP4, CFI, COL5A1, TGFBI,
KRT20, CPE, CILP, CX3CR1, COL10A1, MSX1, COMP, COQ8A, RPS4Y1, PUF60, DDX60, CD14, MPDZ, RTP4, MXRA5, UGT2B17, FOXF1, HSD11B2, POGLUT2, HERC6, AEBP1, CALD1, DHRS2, HNMT, OAS2,
CDH17, IGF1, SNX7, ENPP2, FBN1, PER3, GSTM3, GBP2, CSF1R, SGCD, CLIP2, EGLN3, RARRES2, C1QA, PRKD1, CFH, OAS1, PCGF3, MAB21L2, COL18A1, CASP1, CLEC11A, CBX1, COLEC12, GBP1,
MANSC1, RHOBTB3, SPINK4, ECI2, GAS1, ATP10B, GIMAP4, NFATC3, SULT1A1, CDS1, ISLR, C1QB, CDH11, IRF7, QKI, UGT2B15, EGR2, ID4, JAM3, SCUBE2, CEACAM5, SPATS2L, CDR2L, FILIP1L, PLEKHM1,
LAMA4, GCNT3, CXCR4, LAMP5, GAB2, CCN2, NPIPB3, COL6A1, GIMAP6, RNF144A, KANK2, EIF1AY, KAZN, TMEM106C, OASL, RABEP2, MATN2, FLNA, CGA, CD99, IL10RB, TNNT1, LRIG1, ALOX5AP, GPRC5B,
ZFP36L1, ABHD2, GSTT1, AOC1, DCHS1, SPON2, SCRIB, ABCC3, BMERB1, DNAJC12, MYCL, NSG1, ALDH1A3, CFTR, HOXB6, ABCC5, FGFR3, GASK1B, PYGL, SELENOP, ARHGEF12, ZKSCAN1, KIAA0232, MAGEA12, TENT5A,
TPD52, KIF5C, DENND4C, NELL1, KIF13B, FAM193A, CPT1A, TGFB1I1, PHACTR2, PBX3, CTSZ, HS3ST1, MLXIP, NOTCH1, AHCYL1, SLC20A1, FABP1, DVL3, SEMA4D, IFIT3, VCAN, KDM5D, USP32P2, IFI35, GDE1,
WWTR1, ADD1, DIXDC1, RXRA, SMCO4, RTN2, CDA, NUMA1, SREBF1, SAMSN1, MFAP2, CPQ, SYT17, GPATCH8, PFKL, MUC16, FAM114A1, COL6A2, CP, NAIP, EMILIN1, CTSK, LRBA
